Organism: Homo sapiens
Source: Harmonizome dataset DeepCoverMOA Drug Mechanisms of Action
Set type: drug perturbation
Association: gene-small molecule associations by differential expression of gene following small molecule perturbation
Measurement: protein expression by mass spectrometry

High expression (98):
ZG16B, NR4A2, TACSTD2, TP53, ABCB1, CDKN1A, LRP6, GDF15, PPP1R15A, DDX4, HSH2D, CYP24A1, NT5E, ZFAT, MDM2, SETDB1, SYTL2, FBXL8, CTHRC1, NDRG1, ARG2, ZBTB4, PLK4, GALNT5, PABIR2,
CUL7, AXIN2, NUS1, PGPEP1, SYTL1, FBXL6, PDCD4, DHDDS, ITGA2, KMT2B, TP53I3, LRP10, TIMP1, SLC26A2, LIPH, ARHGEF3, TMEM59, S100A14, PLD3, MAOB, SLC1A1, AREG, SLC38A7, NR1D1, FAS,
FGB, ITPRIPL2, PHLDA3, H1-0, CDKN1B, SIRT7, ZNF76, ACSL5, HMGN4, MPZL2, PCMTD2, ISOC2, RBP1, PDE7A, DHRS1, CLDN3, NEU1, GNPTG, TIPE1, CARD19, PLCD1, KLHDC2, SEMA3C, TDG, C1QTNF3,
KDM5B, F2RL1, KLK6, ACVR1B, LSM1, MYO10, GRN, RNF13, LAMA3, CCND1, LYRM1, LAPTM4A, COQ8A, MAGI1, H6PD, SEMA3B, L1CAM, JUN, SGSH, KSR2, SERPINB5, CBY1, JRKL

Low expression (99):
- DUOX1 (dual oxidase 1)
- RND3 (Rho family GTPase 3)
- SYNGAP1 (synaptic Ras GTPase activating protein 1)
- FRMD6 (FERM domain containing 6)
- RAP1GAP (RAP1 GTPase activating protein)
- CEP72 (centrosomal protein 72)
- ALKBH7 (alkB homolog 7, RNA demethylase)
- MARVELD3 (MARVEL domain containing 3)
- GLI2 (GLI family zinc finger 2)
- ZNF367 (zinc finger protein 367)
- CDCA7 (cell division cycle associated 7)
- PEF1 (penta-EF-hand domain containing 1)
- F3 (coagulation factor III, tissue factor)
- CDKN3 (cyclin dependent kinase inhibitor 3)
- ZMYND19 (zinc finger MYND-type containing 19)
- BAHD1 (bromo adjacent homology domain containing 1)
- DGKE (diacylglycerol kinase epsilon)
- SQSTM1 (sequestosome 1)
- CCNA1 (cyclin A1)
- CENPM (centromere protein M)
- TPM2 (tropomyosin 2)
- GALNT14 (polypeptide N-acetylgalactosaminyltransferase 14)
- MCM10 (minichromosome maintenance 10 replication initiation factor)
- SLC6A8 (solute carrier family 6 member 8)
- CDC6 (cell division cycle 6)
- MYBL2 (MYB proto-oncogene like 2)
- GALNT18 (polypeptide N-acetylgalactosaminyltransferase 18)
- EEF1A1 (eukaryotic translation elongation factor 1 alpha 1)
- BMP8A (bone morphogenetic protein 8a)
- TTPA (alpha tocopherol transfer protein)
- CBLC (Cbl proto-oncogene C)
- ZNF267 (zinc finger protein 267)
- SNX24 (sorting nexin 24)
- CDK2AP1 (cyclin dependent kinase 2 associated protein 1)
- ABAT (4-aminobutyrate aminotransferase)
- ARHGAP19 (Rho GTPase activating protein 19)
- DCAF15 (DDB1 and CUL4 associated factor 15)
- HELLS (helicase, lymphoid specific)
- EXO1 (exonuclease 1)
- NECTIN1 (nectin cell adhesion molecule 1)
- FBXO44 (F-box protein 44)
- BCL9 (BCL9 transcription coactivator)
- SLC1A3 (solute carrier family 1 member 3)
- CDIN1 (CDAN1 interacting nuclease 1)
- PPP1R15B (protein phosphatase 1 regulatory subunit 15B)
- SHPRH (SNF2 histone linker PHD RING helicase)
- EFNB2 (ephrin B2)
- PCLAF (PCNA clamp associated factor)
- MCL1 (MCL1 apoptosis regulator, BCL2 family member)
- OBI1 (ORC ubiquitin ligase 1)
- E2F2 (E2F transcription factor 2)
- AEN (apoptosis enhancing nuclease)
- RRM2 (ribonucleotide reductase regulatory subunit M2)
- SORL1 (sortilin related receptor 1)
- LIMK1 (LIM domain kinase 1)
- CPAP (centrosome assembly and centriole elongation protein)
- AFAP1 (actin filament associated protein 1)
- ATAD2B (ATPase family AAA domain containing 2B)
- ID1 (inhibitor of DNA binding 1)
- RGS3 (regulator of G protein signaling 3)
- SYTL3 (synaptotagmin like 3)
- RAD51AP1 (RAD51 associated protein 1)
- SLF2 (SMC5/6 complex localization factor 2)
- CASP2 (caspase 2)
- SPDL1 (spindle apparatus coiled-coil protein 1)
- CAMK4 (calcium/calmodulin dependent protein kinase IV)
- GGA2 (golgi associated, gamma adaptin ear containing, ARF binding protein 2)
- HOXA9 (homeobox A9)
- FGFR4 (fibroblast growth factor receptor 4)
- DTL (denticleless E3 ubiquitin protein ligase adapter)
- DIAPH3 (diaphanous related formin 3)
- KIF1B (kinesin family member 1B)
- PRELID1 (PRELI domain containing 1)
- USP37 (ubiquitin specific peptidase 37)
- AIF1L (allograft inflammatory factor 1 like)
- HMGCS1 (3-hydroxy-3-methylglutaryl-CoA synthase 1)
- SKA2 (spindle and kinetochore associated complex subunit 2)
- TRERF1 (transcriptional regulating factor 1)
- UHRF1 (ubiquitin like with PHD and ring finger domains 1)
- CERK (ceramide kinase)
- KNL1 (kinetochore scaffold 1)
- GLT8D1 (glycosyltransferase 8 domain containing 1)
- MT1F (metallothionein 1F)
- NECTIN3 (nectin cell adhesion molecule 3)
- FDFT1 (farnesyl-diphosphate farnesyltransferase 1)
- MICB (MHC class I polypeptide-related sequence B)
- TK1 (thymidine kinase 1)
- PBK (PDZ binding kinase)
- FBXO5 (F-box protein 5)
- GINS2 (GINS complex subunit 2)
- HAUS7 (HAUS augmin like complex subunit 7)
- SUV39H1 (SUV39H1 histone lysine methyltransferase)
- PTTG1 (PTTG1 regulator of sister chromatid separation, securin)
- ZNF277 (zinc finger protein 277)
- COPRS (coordinator of PRMT5 and differentiation stimulator)
- DONSON (DNA replication fork stabilization factor DONSON)
- CELSR1 (cadherin EGF LAG seven-pass G-type receptor 1)
- ARHGEF17 (Rho guanine nucleotide exchange factor 17)
- E2F7 (E2F transcription factor 7)

Set: BMS 754807
Link: https://pubchem.ncbi.nlm.nih.gov/compound/24785538
